Gene list: BRD-K08159565
Species: Homo sapiens
Database: Harmonizome dataset LINCS L1000 CMAP Chemical Perturbation Consensus Signatures
Set type: small molecule perturbation
Association: gene-small molecule associations by differential expression of gene following small molecule perturbation
Measurement: gene expression by L1000 assay

Increased expression (5):
SRC NPEPL1 ASCL1 FAT4 SLC19A4P

Decreased expression (6):
- ATP6V1D (ATPase H+ transporting V1 subunit D)
- SPRED2 (sprouty related EVH1 domain containing 2)
- PLCL1 (phospholipase C like 1 (inactive))
- PIN1 (peptidylprolyl cis/trans isomerase, NIMA-interacting 1)
- SKAP2 (src kinase associated phosphoprotein 2)
- FAM131B (family with sequence similarity 131 member B)
